ZK-93423
Homo sapiens, Enrichr library LINCS L1000 Chem Pert Consensus Sigs

Set type: genes differentially expressed after treatment with a drug or compound
Resource: https://maayanlab.cloud/sigcom-lincs/#/Download

Up-regulated or higher (240):
LGALS4, STC2, BANK1, SH3YL1, PMEL, YBX3, HMGA1, CKB, DDIT3, MB, CRIP1, CA2, CCPG1, EEF1A2, CD9, ADO, RAP1GAP2, ECI2, ANPEP, R3HDM4, UGT2A3, MTHFD2, NANOG, CA12, SLC3A1,
ADIRF, NELFE, UPP1, PLBD1, DNAJC12, MAP7, CXCL3, CDKN1A, TIPARP, TMEM106B, SCN3A, RCAN1, TOX, TMEM38B, LY96, MACROD1, ATF4, EMP1, CXCL2, TCEA1, IGFBP3, TMEM158, POLD4, PHGDH, AGT,
PCK2, SERPINE2, TM4SF1, VPS13C, ECM1, FST, COG5, DSP, SLC38A1, MGAM, LTBP1, PYGB, SINHCAF, DPYSL2, ZDHHC4, RSL24D1, GRB10, SLC3A2, SLC5A6, F2RL1, VCAM1, PLIN2, RAP1GAP, PPP3CA, CCL20,
PFN2, ABCC3, CCNB1IP1, SATB2, SOD2, PDGFRA, GDF15, LARP6, PDGFA, WTAP, FLOT1, S100A14, MYBL1, SLC6A8, IMPA2, ARHGEF2, CD52, L1TD1, PTX3, EIF1AY, SERPINB2, IL7R, PSAT1, LIN28A, COL6A1,
PSD3, ZSCAN18, VAT1, ANXA4, DSG2, DMAC2L, SMAGP, KYAT3, CRYL1, LGALS2, RRS1, HPCAL1, LCN2, CEBPG, ASNS, TOM1L1, SERPINE1, NUPR1, MYO6, EREG, HMOX1, RNASE6, EIF4EBP1, SEL1L3, XPOT,
SHMT2, CDC20, PRUNE2, PBLD, ENOPH1, PHLDA2, PSMB8, PYCR1, EPB41L4B, PHLDA1, TMEM134, HAS2, PSMB9, PENK, ACTA1, CAPG, ID1, ATF3, SLC7A11, CAMK2N1, FABP1, QPCT, SERPINB6, COL6A2, THY1,
TNNT1, IGFBP6, LY75, DDIT4, ETNK1, OLFM4, HEPH, MDK, FZD5, BLNK, HS1BP3, AREG, PDLIM4, PRSS8, GREM1, ADD3, CCNG2, SLC39A4, CXCL8, NPY1R, TBL1XR1, VEGFA, NAMPT, ZFAND1, SDC4,
PPDPF, GPX4, FLNB, AOC1, TPD52L1, CHAC1, PLGRKT, DCT, ANK2, IER3, S100P, ZFP36L2, HBZ, PEG3, GMDS, FXYD2, SLC67A1, SLC2A3, LGALS3, NR3C1, HDDC2, DOK5, SLC7A5, ADM, HMGN4,
FAR2, ARPP19, MLF1, DLD, NEBL, RRAS2, ENO2, TGIF1, ALDH3A2, PFKP, KCNE4, RPS6KA2, PRKD3, HSD11B2, ALDH1A2, PHYH, TSC22D1, PLPP3, EVI2A, FGFR3, CTBS, RRAGD, MOCOS, APOLD1, NT5E,
PDZK1IP1, LEFTY1, PRSS3, C2CD5, EPCAM, BIRC3, PEX7, HACD1, LGALS1, CEBPB, CBS, FTH1, AKAP7, MYO1D, MRS2

Down-regulated or lower (250):
A2M, ABCC5, ACKR3, ACP2, ADH1B, ADIPOR2, AIM2, AKR1C1, AKR1C2, ALDH18A1, ANOS1, AOPEP, AQP1, ARHGDIB, ARID4B, ASF1B, ASPM, ATAD2, AUTS2, BAG3, BASP1, BCHE, BRD8, BTBD3, C1QA,
C1QB, C3AR1, C4BPA, CADM1, CANT1, CASP2, CASP3, CCL18, CCL8, CD14, CD163, CD36, CD40, CD70, CDC25A, CDC45, CEP76, CES1, CFH, CKAP2, CLEC2B, CNOT4, COG7, COL11A1, COL15A1,
COL4A2, COL4A5, COL7A1, CP, CSF2RB, CSRP2, CTSC, CX3CR1, CXADR, CYP4B1, DHFR, DHX29, DMD, DNAJA1, DTL, DUT, E2F8, EDNRA, EDNRB, EDRF1, EFNB2, EGFL6, ESR1, EZH2, FABP4,
FAM53C, FASTKD5, FCER1G, FEN1, FLRT2, FMO2, FUS, GABRE, GALNT2, GBP1, GCH1, GINS2, GINS3, GLA, GLUL, GNAS, GPR87, GPX3, GZMB, HELLS, HLA-DPA1, HLA-DRB1, HNRNPA2B1, HNRNPAB, HNRNPM,
HOPX, HSPA1A, HSPA6, HSPA8, HSPB8, HSPH1, IFI16, IFI27, IFI44L, IGF1, IGFBP2, IKBKE, IP6K2, ISL1, JMJD6, KCTD12, KDM5A, KDM6A, KIF11, KIF14, KIF20A, KIF23, KRT14, KRT17, KRT5,
KRT7, LGALS3BP, LPCAT1, LRRN3, LYN, LYPD1, MAB21L1, MACO1, MAFB, MATN2, MCM10, MCM3, MCOLN1, MECOM, MED1, MFAP2, MFNG, MFSD1, MKI67, MMP10, MPPED2, MTUS1, NCAM1, NCAPG, NCAPH,
NCKAP1L, NDNF, NOP56, NOX4, NR2F2, NUAK1, NXF1, OLFM1, ORC1, ORC6, OXTR, PAFAH1B1, PCDH17, PCDH9, PCNA, PDIA3, PDZD2, PHTF1, PIP, PKIA, PLEK, PLIN1, PLXNC1, PNN, POLA1,
POP5, PPP4R3A, PRF1, PTGER4, PTHLH, PTN, RARRES2, REEP1, RELN, RFC5, RGS2, RNF167, ROBO1, RRBP1, RRM2, SAR1A, SCGB1A1, SCGB2A1, SCGB2A2, SELENOP, SERPINF1, SERPING1, SERPINH1, SFPQ, SFRP4,
SFTPA2, SFTPC, SFTPD, SHCBP1, SKP2, SLC16A2, SLC1A3, SLC26A2, SLC34A2, SLC43A3, SLIT2, SLPI, SMC1A, SMC2, SNAP25, SNTB2, SOX11, SPAG6, SPARCL1, SPDL1, SPON1, SRGAP2, SRRT, SRSF1, SRSF5,
STK10, STMN1, SUV39H1, TAGLN, TCN1, TCTA, TENT5A, TGFBI, TGM2, TIE1, TIMP3, TK1, TNFSF10, TSPAN13, TUBA1B, TUBA4A, TXNIP, TYROBP, U2AF1, UCP2, VCP, VEGFD, WIF1, WWC2, ZNF432
